Set: CRCGN015_MCF10A_48H:N10
Species: Homo sapiens
Database: Harmonizome dataset Carcinogenome Chemical Perturbation Carcinogenicity Signatures
Description: tetranitromethane 101.3 um perturbation at 48 h in MCF10A (Carcinogenome)
Set type: small molecule perturbation
Association: gene-small molecule perturbation associations by differential expression of gene following small molecule perturbation
Measurement: gene expression by L1000 assay

Increased expression (10):
- FKBP14 (FKBP prolyl isomerase 14)
- ANO10 (anoctamin 10)
- SRC (SRC proto-oncogene, non-receptor tyrosine kinase)
- CHEK2 (checkpoint kinase 2)
- GRAMD1B (GRAM domain containing 1B)
- SLC16A4 (solute carrier family 16 member 4)
- SH2D4A (SH2 domain containing 4A)
- SMTN (smoothelin)
- DRAP1 (DR1 associated protein 1)
- ANKLE2 (ankyrin repeat and LEM domain containing 2)

Decreased expression (9):
- S100A8 (S100 calcium binding protein A8)
- MT2A (metallothionein 2A)
- MT1X (metallothionein 1X)
- KRT14 (keratin 14)
- CSRP2 (cysteine and glycine rich protein 2)
- LOC124905743 (low affinity immunoglobulin gamma Fc region receptor III-B)
- PLK2 (polo like kinase 2)
- YTHDF1 (YTH N6-methyladenosine RNA binding protein F1)
- PODXL (podocalyxin like)
